Gene set: LJP006 HS578T 3H-AZD-7762-3.33
Species: Homo sapiens
Database: Enrichr library LINCS L1000 Chem Pert
Set type: genes differentially expressed after treatment with a drug or compound
Resource: https://clue.io/

Up-regulated or higher (34):
RPS6KA1 GAS1 TYRP1 CYP26B1 ASS1 TNFSF10 KDM3A RORA IGHA1 ELOVL5 SERPINB13 SLC16A1 CCNG2 EGR2 KIF20A SERPINA5 PRF1 CXCL13 TSC22D3 HOPX DDIT4 IRF4 ARID4B LUM LY6D
HOXA5 SYBU ASNS KRT1 NFIL3 SPINK5 SPRR1B FLG CREG1

Down-regulated or lower (57):
HIRA, GLIPR1, ID4, TSPAN7, STC1, SMURF2, DUSP6, TNFRSF11B, ACAT1, DKK3, TM4SF1, KRT7, IER3, EIF5A, ETS1, GADD45A, THBS2, JUN, SOX9, DLC1, NNMT, NT5E, PTX3, TFPI2, FOSL1,
AXL, NTRK2, JAG1, RGS4, ARL4C, ADAMTS1, KLF6, SPRY2, DDX10, S100P, CD44, MAFF, RRS1, MMP7, CES1, CD200, CCN1, CXCL1, INHBA, TLR4, MGLL, HSPA1A, MSLN, DKK1, EDN1,
SORBS2, EPHA2, MAP7, FN1, KRT18, KRT8, ADD3
